Organism: Homo sapiens
Source: Enrichr library LINCS L1000 Chem Pert
Set type: genes differentially expressed after treatment with a drug or compound
Resource: https://clue.io/

Up-regulated or higher (57):
- ABHD2 (abhydrolase domain containing 2, acylglycerol lipase)
- ACAA2 (acetyl-CoA acyltransferase 2)
- ACO2 (aconitase 2)
- ADRA1A (adrenoceptor alpha 1A)
- AGO2 (argonaute RISC catalytic component 2)
- AKAP1 (A-kinase anchoring protein 1)
- ANXA7 (annexin A7)
- APEH (acylaminoacyl-peptide hydrolase)
- APMAP (adipocyte plasma membrane associated protein)
- APOBEC3A (apolipoprotein B mRNA editing enzyme catalytic subunit 3A)
- ARFIP1 (ARF interacting protein 1)
- ARHGAP25 (Rho GTPase activating protein 25)
- ARID5B (AT-rich interaction domain 5B)
- ASB4 (ankyrin repeat and SOCS box containing 4)
- ATG3 (autophagy related 3)
- ATP2B1 (ATPase plasma membrane Ca2+ transporting 1)
- ATP2B2 (ATPase plasma membrane Ca2+ transporting 2)
- ATXN10 (ataxin 10)
- BTBD2 (BTB domain containing 2)
- BTF3P11 (basic transcription factor 3 pseudogene 11)
- C11orf71 (chromosome 11 open reading frame 71)
- CASKIN2 (CASK interacting protein 2)
- CCDC25 (coiled-coil domain containing 25)
- CDC14B (cell division cycle 14B)
- CLSTN3 (calsyntenin 3)
- CYP1A2 (cytochrome P450 family 1 subfamily A member 2)
- CYTH1 (cytohesin 1)
- DNAJA2 (DnaJ heat shock protein family (Hsp40) member A2)
- EDA2R (ectodysplasin A2 receptor)
- ENPP1 (ectonucleotide pyrophosphatase/phosphodiesterase 1)
- ETF1 (eukaryotic translation termination factor 1)
- FBXO9 (F-box protein 9)
- FOSL1 (FOS like 1, AP-1 transcription factor subunit)
- GNAT1 (G protein subunit alpha transducin 1)
- GTF2H2B (general transcription factor IIH subunit 2B (pseudogene))
- HLA-DRA (major histocompatibility complex, class II, DR alpha)
- IFRD2 (interferon related developmental regulator 2)
- IL16 (interleukin 16)
- INF2 (inverted formin 2)
- ING1 (inhibitor of growth family member 1)
- KIF1B (kinesin family member 1B)
- KRT31 (keratin 31)
- LGI1 (leucine rich glioma inactivated 1)
- LHCGR (luteinizing hormone/choriogonadotropin receptor)
- NQO2 (N-ribosyldihydronicotinamide:quinone dehydrogenase 2)
- NR0B2 (nuclear receptor subfamily 0 group B member 2)
- PAGR1 (PAXIP1 associated glutamate rich protein 1)
- PNLIPRP2 (pancreatic lipase related protein 2 (gene/pseudogene))
- POLR2E (RNA polymerase II, I and III subunit E)
- PRCP (prolylcarboxypeptidase)
- SCCPDH (saccharopine dehydrogenase (putative))
- SMNDC1 (survival motor neuron domain containing 1)
- TIPARP (TCDD inducible poly(ADP-ribose) polymerase)
- TMEM230 (transmembrane protein 230)
- TRIM13 (tripartite motif containing 13)
- WASHC3 (WASH complex subunit 3)
- WIPF2 (WAS/WASL interacting protein family member 2)

Down-regulated or lower (104):
LINC00339 TFAP2A CSH1 DAXX CCL17 ADI1 CLN5 CLOCK MVB12B TAPBPL PRPF18 HAX1 ADAM23 BOP1 H2AC8 NOX4 ATP5MJ ATN1 CDKN2D PRUNE1 COL10A1 NALF2 PSME2 EHD3 ASPH
FOLH1 CYBB ASB1 BRD3OS CUL4B CALU ARID4B COPE DEPDC5 ACYP2 ADK FOXG1 GYG2 RAD9A PIGB GUF1 EGFR ARL3 SLC37A4 CTTN PXN PIK3R3 GABRG2 FDFT1 CAD
DIRAS3 LSM14A GARRE1 TCERG1 ARHGAP35 LAGE3 ARHGDIB DRAM1 CARMIL1 CCL5 XBP1 EHMT1 GPATCH3 CMAS AK2 CORO1A KNG1 BICD2 PUF60 CYP3A43 MARS1 GPR161 ULK2 ADD3 MAPKAPK5
HBB CPS1 ATXN7L1 TRAPPC6A GADD45GIP1 OXCT1 CHRNA4 DKFZP434A062 OLFML2B ST6GALNAC2 LINC00574 RECK CACYBP CFLAR LSR AIMP2 ANK2 CD47 FUBP1 SH3BP5 NOSIP CREM BHLHE40 CA4 ABCA5
CA14 GPRASP3 PPWD1 NR3C1

Gene set: CPC004 HCC515 24H-naltrexone hydrochloride-10.0
